Organism: Homo sapiens
Source: Harmonizome dataset Tahoe Therapeutics Tahoe 100M Perturbation Atlas
Set type: drug perturbation
Association: gene-drug perturbation associations by differential expression of gene following drug perturbation
Measurement: gene expression by RNA-seq

Increased expression (100):
GAPDH, MT2A, FTH1, FTL, B2M, HSP90AA1, TXNRD1, HLA-B, MT1X, ENO1, PLOD2, HSP90B1, CALR, HLA-A, PDIA3, IFI6, PFN1, UGCG, PTMA, HSP90AB1, CENPF, DEK, TMSB10, NQO1, ERBIN,
GOLGA4, TOP2A, IFITM3, BASP1, KPNB1, S100A10, HIF1A, PSMA7, YWHAB, TUBA1B, PABPC1, RHOBTB3, KRT18, KRT7, RPS8, RPS6, HSPD1, KTN1, YWHAZ, RPL35A, KRT8, NUCKS1, PA2G4, MKI67, YBX1,
HMGB1, RPS19, TPI1, SMC4, TPM3, RPL23, SET, NAMPT, NPPB, SERBP1, RPL19, RPL35, NPM1, ELL2, RPL12, LIMA1, TUBB4B, IFITM1, NEK7, ARHGAP29, SERF2, PRRC2C, LDHB, MTDH, CBX3,
SF3B2, RPL32, ATP5F1E, LOC112694756, S100A9, FAM162A, STMN1, TKT, PKM, SRRM2, FOSL1, UBE2K, MYL6, SEMA3C, BSG, VGLL3, CDKN2A, SERPINE1, ATP1B3, PPIB, SMC1A, NAA50, SWAP70, TPX2, MAPRE1

Decreased expression (100):
NALF1 FN1 TRIO ABI3BP EXT1 PHACTR1 INTS6 SEMA5A AHNAK LPP ADARB1 SDK1 FLNB COL5A1 ABL2 RAI14 FNDC3B PLCB4 ABCA1 IGFBP3 ASPH NAV2 RAD51B NDRG1 SPOCK1
DLG1 TNS3 AGAP1 ITGA3 NABP1 AKAP12 EGFR AKT3 GLIS3 TENM3 FRMD6 HNRNPA2B1 PRELID2 DST FARP1 DYNC1H1 LAMC1 KLF7 NEDD4L MAP4K4 MYOF ASAP1 PODXL SBF2 SMYD3
FHIT TLE4 ZBTB20 SIPA1L3 ZC3HAV1 LYPD6B MMP12 NAV1 DIAPH3 FLNA UBE2E2 PTPRM TEAD1 BRIP1 GALNT18 ATXN1 IGF2BP2 CCBE1 MAML2 SMURF2 RUNX1 SAMD12 ZNF804A CUL4B CAMTA1
MICAL2 NSD2 DTNA MYH9 FSTL1 WSB1 MTHFD1L GLS2 LRMDA EXOC4 RBMS3 DIAPH2 PPP1R10 DENND1A HIVEP1 RASAL2 EGR1 KALRN NCOR2 E2F3 PTK2 FBXO11 ASXL1 MAP4 PALM2AKAP2

Gene set: APTO-253_J82
APTO-253 perturbation in J82 cell line (Tahoe Therapeutics)
